Set: LJP007 MCF7 24H-vandetanib-10
Species: Homo sapiens
Database: Enrichr library LINCS L1000 Chem Pert
Set type: genes differentially expressed after treatment with a drug or compound
Resource: https://clue.io/

Up-regulated or higher (100):
ACSF2, ACSL3, ALB, ALDH1A3, ANK2, APOD, AREG, ARMCX2, ATF3, BCL2, BEX3, CALB1, CCNG2, CD24, CDH1, CEACAM5, CEACAM6, CES1, CRISP3, CSTA, CTSK, CYP1B1, DCLK1, DDIT4, DDR1,
DHCR24, DUSP4, ENPP1, EPCAM, FABP4, FADS1, FAM50A, FDFT1, FDPS, FTH1, GABRP, GATA3, GDF15, GOLGA8A, GPNMB, GSTM3, H2BC4, HMGCR, IER3, IGF2BP3, IGFBP3, INSIG1, IRS2, ISG15, KLF4,
KRT13, KRT19, LAMP2, LDLR, LEFTY1, LY96, MBTPS1, MFAP5, MGP, MMP7, MSMO1, MTCL1, MYO6, NEU1, NPY1R, OLFM4, PBX1, PDZK1IP1, PLAAT3, PLAAT4, PLAT, PTGIS, QPCT, QPRT, RAB11FIP1,
RGL2, S100P, SC5D, SCD, SCGB2A2, SCPEP1, SFRP1, SFRP4, SGK1, SLC2A10, SLCO3A1, SQLE, SQSTM1, SRPX, TACSTD2, TAX1BP1, TBC1D9, TCTN1, TFF1, TFF3, VAT1, VTCN1, WDR45, WIPI1, YPEL5

Down-regulated or lower (21):
- C6orf62 (chromosome 6 open reading frame 62)
- CD34 (CD34 molecule)
- CDC20 (cell division cycle 20)
- COPS7A (COP9 signalosome subunit 7A)
- GRWD1 (glutamate rich WD repeat containing 1)
- HEY1 (hes related family bHLH transcription factor with YRPW motif 1)
- ID1 (inhibitor of DNA binding 1)
- ID2 (inhibitor of DNA binding 2)
- ID3 (inhibitor of DNA binding 3)
- ISOC1 (isochorismatase domain containing 1)
- LMNB1 (lamin B1)
- MAPKAPK5 (MAPK activated protein kinase 5)
- NPY (neuropeptide Y)
- ODC1 (ornithine decarboxylase 1)
- PPFIBP1 (PPFIB scaffold protein 1)
- PXMP2 (peroxisomal membrane protein 2)
- RELN (reelin)
- SDC2 (syndecan 2)
- SDHC (succinate dehydrogenase complex subunit C)
- TGFBI (transforming growth factor beta induced)
- VGLL4 (vestigial like family member 4)
